Compendium Cd8 Cell Data GSE111902 1
Mus musculus, Enrichr library RNAseq Automatic GEO Signatures Mouse

Study: GSE111902
Set type: genes differentially expressed between conditions of a GEO RNA-seq study

Up-regulated or higher (250):
Aars1 Abracl Acot7 Acsbg1 Actr2 Adam17 Adam19 Adora2a Agfg2 Ahnak Ap1s2 Apaf1 Apbb1ip Arhgap26 Arhgef18 Arl5a Arsb Atf6 Atp2b1 Atp2b4 Atp8b2 Atp8b4 Atxn1 B4galt5 Baiap3
Bhlhe40 Bicral Bmal1 Capn2 Carhsp1 Casp3 Ccdc50 Ccl5 Ccr2 Ccr5 Cd226 Cd44 Cd47 Cd48 Cdc25b Chsy1 Cited2 Cobll1 Crip1 Crot Ctla2a Ctsa Ctsd Cx3cr1 Cxcr6
Cyria Cyth4 Ddx28 Dennd4c Dennd5a Diaph1 Dnajc1 Dock2 Dock5 Dok2 Dusp5 Efhd2 Ehbp1l1 Eloa Epsti1 Ern1 F2r Fam117a Fhip1b Fkbp5 Flna Fyn Gabarapl2 Gfpt1 Gimap4
Gimap7 Gimap8 Gna15 Gnpda1 Gnptab Golm1 Gramd2b Gsap Gvin2 Gzma Gzmb Gzmk H2-Q7 Hcls1 Hdhd5 Heca Hip1 Hip1r Hmgb2 Hopx Icos Id2 Igf2r Ikzf3 Il10ra
Il12rb2 Il18r1 Il18rap Inpp4a Itga4 Itgal Itgam Itgax Itgb1 Itgb2 Jak1 Kcnk5 Kdm6a Khnyn Kif21b Klrc1 Klrc2 Klrd1 Klrk1 L1cam Lax1 Lfng Lgals1 Lgals3 Lpin1
Lrrk1 Lsp1 Ly6a Ly6c2 Man2a1 Mapre2 Mbd2 Lpcat4 Mdfic Ms4a4b Ms4a6b Myo1f Myo1g N4bp1 Nabp1 Nbeal2 Nfatc3 Nhsl2 Niban1 Nipal3 Nkg7 Nlrc5 Nod1 Nrp1 Nsd2
Nsmaf Osbpl3 Peak1 Pfkp Pik3ap1 Plek Plekhb2 Pogk Rpa2 Pou2f2 Ppp1r12a Ppp3cc Prdm1 Prex1 Prf1 Prkca Prr13 Prrc2b Prune1 Ptms Ptpn22 Ptpn4 Ptprj Pycard Rab8b
Racgap1 Rap1b Rap1gap2 Rap2a Rasgrp2 Rbl2 Reep5 Rgs3 Rhbdf2 Ric1 Rinl Rnf138 Rnf216 Rora Runx2 S100a10 S100a11 S100a4 S100a6 S1pr5 Septin11 Serpinb6b Serpinb9 Sh3bgrl Sike1
Sirt2 Slamf7 Slc1a5 Slc20a1 Slc25a24 Slc2a3 Slc4a7 Slco3a1 Smap1 Snx10 Snx5 Xdh Spata13 Spn Ssh1 St3gal4 St3gal6 Stat4 Sub1 Sun1 Sytl2 Tacc1 Tbkbp1 Tbx21 Tcirg1
Themis2 Thy1 Tm6sf1 Tmem71 Top2a Trim5 Trip4 Ttc39b Txndc5 Tyk2 Ube2g2 Ubxn2b Unc119b Usp48 Vim Vmp1 Wdr95 Xrn2 Xylt1 Ybx3 Zbtb7b Zeb2 Zfc3h1 Zfhx2 Zyx

Down-regulated or lower (250):
Thada, Rps3a1, Socs1, Trib2, Sema4b, Rab6b, Rps21, Mettl9, Eif5a, Aff3, Slc16a5, Dusp6, Cd7, Rnf130, Tlr12, Dag1, Rpl23a, Srm, Rpl31-ps8, Hspa9, H2-Ob, Pdk1, Mgrn1, Slc12a7, Myc,
Rpl35, Shmt2, Socs3, Mettl8, Ralgps2, Wdr46, Slc49a4, Bicdl1, Gm15500, Ssh2, Itm2a, Slfn5, Trp53, Rpl13, Eef1g, Nsg2, Rps7-ps3, Prmt3, Ehd1, Dse, Eef1a1, Rplp1, Rarg, Sesn3, Cd79b,
Ptma, Sh3bp5, Gm4332, Trio, Hmgn1, Rps16, Ets2, Tpt1, Ephx1, Gart, Il6st, Gpr146, Pik3ip1, Cd2ap, Rpl21, Rpl28-ps1, Rab3ip, Ccr7, Fbl, Gm15280, Saraf, Ifngr2, Treml2, Ltb, Id3,
Elovl5, Axin2, Kcnn4, Ssbp2, Peli1, Retreg1, St6gal1, Abca3, Rps25, Rps11, Bbc3, Atic, Polr1b, Rps23, Idh2, Smad1, Rps10, Rpl10-ps3, Tuba4a, Pcsk1, Tsr1, Tspan13, Art4, Plekha1, Rps15a,
St8sia1, Rpl35a, Rflnb, Parp8, Igfbp4, Patj, Rps27a, Inpp4b, Fam169b, Rps16-ps2, Rps12-ps3, Smyd5, Bzw2, Rps27, Rpl36a, Tbl1x, Kat2a, Rpl8, Rapgef6, Tcf7, Il21r, Fam241a, Rps4x, Tmsb10, Il4ra,
Wdr18, Sell, Tlr1, Tox, Pprc1, Plekhg2, Rps18, Selenop, Pacsin1, Hexa, Rpl10a, Etv3, Il7r, Rpl3, Emb, Rps26, Tgtp1, Sh3pxd2a, Rcsd1, Rps15, Lef1, Rpl12, Ipo4, Foxo1, Rps24,
Gm10275, Rcl1, Spint2, Hook1, Rgs10, Fmnl3, Gm7536, Eif2s3y, Rplp2, Rpl9, Rpl28, Rps6, Foxp1, Mturn, RP24-560O24.2, Mogs, Rps28, C1qbp, Rhoh, Nsun2, Sox4, Rpl14, Atp1b1, Ift80, Dapl1,
Hsd17b11, Pcbp1, Pitrm1, Dzip1, Utp20, Rps20, Tmem38b, Ttc3, Tubb5, Kdm6b, Tbxa2r, Rpl31, Bach2, Mpp1, Lbh, Nedd4l, Rps29, Slc11a2, Nolc1, Rpl36, Zeb1, Rpl26, Cd79a, Klk8, Scml4,
Rps8, Gpatch4, Rpsa, Rps19, Isoc1, Ighm, Rcc2, Rpl15, Evl, Ctdsp2, Ung, Actn1, Sun2, Igf1r, Rpl23, Il6ra, Ldlrap1, Rps9, Rps17, Rps2, Arrb1, Tfap4, Ccnd2, Pdlim1, Acvr1b,
Epb41l2, Kbtbd11, Tuba1b, Ccr9, Ggt1, Rbm38, Eef1b2, Lipa, Wdr89, Oasl2, Tdrp, Prdx6, Pip4k2a, Znrf1, Mybbp1a, Sorcs2, Rhobtb2, Midn, Ppp1r14b, Impdh2, Tnfaip8, Tgtp2, Itgae, Traf4, Timp2
